# Apalutamide_HS-578T

Organism: Homo sapiens
Source: Harmonizome dataset Tahoe Therapeutics Tahoe 100M Perturbation Atlas
Set type: drug perturbation
Association: gene-drug perturbation associations by differential expression of gene following drug perturbation
Measurement: gene expression by RNA-seq

Apalutamide perturbation in HS-578T cell line (Tahoe Therapeutics)

Increased expression (100):
IGFBP3, FN1, TIMP3, RPS6, PSD3, TMEM158, GOLGA4, ITGA2, CDH13, KCNMA1, KLF6, MAP1B, VEGFA, PRELID2, SPOCK1, NALF1, DST, SEMA5A, RPL13A, ANXA2, DCBLD2, PAPPA, RPS19, PDE10A, RPL35A,
VCAN, EFNA5, TRPS1, PSMA7, TGFBI, GOLGB1, SRGAP1, ZBTB38, ADAMTS6, RND3, STAT1, RPS23, RSRC2, ERRFI1, RAI14, CDC27, IMMP2L, KMT2C, RPS2, OPTN, CNTN5, RPL12, RPL17-C18orf32, CD47, RASA2,
EGR1, YEATS2, NKTR, DLG1, GPC6, ZMAT4, ANKRD11, PDE3A, CAMTA1, TMEM41B, CCDC88A, AKAP9, BZW1, CLMP, RPS4X, MEF2A, RASSF8, GANAB, VASP, MBD5, PDCD5, NME2, FBXL7, ATP13A3, LGALS1,
TPR, MTCH1, NCKAP1, ZNF292, NUB1, RPL36, RPS3, BAG6, TENM3, RPL32, TENT5A, RPL35, H1-4, LTBP1, OXR1, PDE8A, TMEM59, SBF2, MACF1, CENPF, IFT25, SCFD1, ITPR2, ATRN, ATF4

Decreased expression (100):
HSPA5, COL1A1, VIM, GAPDH, UBC, SPARC, ENO1, CXCL8, CD44, HSP90AB1, AHNAK, COL1A2, CALR, PLOD2, MYH9, SOD2, CANX, HSP90B1, EEF2, TMSB10, INHBA, CALU, IER3, PKM, P4HB,
PTMA, RPS27A, FNDC3B, JUN, FBN1, CLIC4, LOC112694756, COL6A3, LOX, MT1X, STC1, MT2A, EIF4A1, NDRG1, PLEC, TM4SF1, PDIA4, APP, HIVEP2, FLNA, IL6, YWHAZ, PABPC1, TMSB4X, CTNNA1,
TIMP1, PDIA6, DPYSL2, ITGB1, PARP14, PDIA3, HLA-E, SLC39A14, HLA-B, S100A6, GNB1, HNRNPA2B1, TNIP1, COL6A1, MYO9B, S100A10, EIF4A2, LAMC1, HDLBP, RAD21, COL3A1, TPM4, COL5A1, PCBP2, ARL6IP1,
CAP1, GLG1, GNAI3, LIMS1, IGFBP7, RPL23, SERPINE1, IL6ST, CD82, FAT1, ARRDC3, DUSP6, ADAM9, POTEF, ST3GAL1, COL4A1, SLC38A2, ICAM1, ERO1A, EMC1, SPDYA, MATR3, NOTCH2, SPTBN1, ACTN4
